# CPC015 MCF7 6H-harpagoside-10.0

Organism: Homo sapiens
Source: Enrichr library LINCS L1000 Chem Pert
Set type: genes differentially expressed after treatment with a drug or compound
Resource: https://clue.io/

Up-regulated or higher (23):
AKAP13, ALG12, ANGPT2, APOOL, ARID4B, CD79B, CPNE3, CYP2R1, DOCK9, IL6ST, LIPA, MAP2K2, MEIS3P1, MTMR7, NCR3, PCLAF, PYCR1, STUB1, TAFAZZIN, TM9SF3, TSPAN3, TSR3, ZBTB3

Down-regulated or lower (21):
APEH, CDK16, EZH2, ZNF821, ALOX5AP, CCL4, BFAR, DLEC1, DPT, CCDC40, P2RY14, COX7B, APMAP, AMPD1, ID4, MAB21L1, IDH3A, RBCK1, DCAF11, ID3, EPS15
